Organism: Homo sapiens
Source: ChEA3 benchmark signatures
Content: genes that go down after a single transcription factor is knocked out, knocked down or overexpressed (GEO study)

Genes (296):
CD86, IFIT2, NMI, TICAM1, TSGA10, MT1A, CAMP, STAT5A, NAA20, SCYL1, ZSCAN25, S100A6, PRICKLE2, HDHD2, SLC25A44, PIGH, ILKAP, SOCS2, AFMID, RASAL3, MDM2, PRDM4, OSBP, JADE3, CD44,
ALG10B, GNPDA1, ID2, ACTR6, ARHGAP45, TMEM135, ROM1, DUSP23, ST7, MAL, TNFSF13B, CHCHD6, TNFSF10, TOPBP1, UHMK1, MED16, WFDC2, RAPGEF1, S100A9, HNRNPA2B1, NOTCH1, HERC5, RNF122, ID2-AS1, PJA2,
BMS1, PPID, UBN1, POMT1, LSP1, SORT1, MMRN1, OSER1, ROCK1, ARL5B, TSPAN5, MZT1, SFPQ, NLRP7, EDC4, IFIT3, SPINT2, CCL22, UPB1, TEX10, CTSD, PPP1R18, CORO1B, SNORD13, NCF2,
FAM222B, SMARCA5, FUCA1, RSAD2, TNFRSF18, TSR2, RAB3IP, INHBE, CXCL9, HMOX1, SERTAD1, SNORA73B, RAD54L2, PTBP1, SAT1, IGSF3, POLR2C, IFI27, CXCL8, CD40, TMBIM1, SLAMF7, FEM1A, EP300, LINC01479,
WSB2, FN3KRP, FBXL12, COL5A1, BEX3, OXTR, HOXB7, USF1, ZW10, FAIM, PFDN6, RNFT1, GOLT1B, MT1X, BASP1, DPM1, OTP, EPSTI1, BCAT1, KDM6A, PSMD8, ZDHHC5, CEL, NIBAN1, CAVIN3,
MIER1, JUN, KLHL28, SNORA50C, TENT2, CFDP1, SIGLEC14, SERPINE2, INO80D, RUNX3, ZNF564, MADD, LRRC58, SKP2, CD83, PPP1R15A, NINJ1, ADAM19, IL23R, IKZF1, RAB1A, KLF2, AHSP, ZNF134, IFITM3,
GINS2, TNFSF4, DPYSL2, FBXO32, CDC42SE2, NME2, TCN2, DSCC1, NT5C2, BCOR, SYF2, SMARCE1, NR4A2, STING1, ZNF256, TBCC, CXCR5, MTHFD2, E2F1, LASP1, NKG7, CRYBG1, MAPK13, LACTB2, MIR498,
SERPINB8, BTBD10, TGM5, SGO1, MAP3K7CL, TENT5C, TAPBP, IL32, SLC35F6, CHCHD3, USP1, NCK2, ZNF16, FGGY, DDIT3, TMEM119, GALC, MT1F, AKIRIN1, CHMP5, CCR7, ARGLU1, LAPTM4B, INSIG1, TAF5L,
LIG4, SLC61A1, ZNF583, CCL5, NDRG1, SOX9, NADK2, PPIE, SEMA4A, DPYSL4, GSR, LINC01102, CXCL10, SS18, IFIT1, SERP1, CHMP2B, UBR4, OSTM1, COPRS, FAS, TLR7, RNF19A, MRPS21, DNAJB9,
SLCO2B1, GNA15, NFE2L2, TMEM101, DDX28, TPT1, CHMP1A, JOSD1, CCDC25, AP1B1, TBC1D15, MAK16, IFNG, ICAM1, TP63, CMPK2, ERGIC1, IL10RA, SENP3, NCBP2, ASB7, CFAP20, SAMD9L, CEP55, FAM53C,
CBX5, GSDMA, H2BC12, SRFBP1, HES4, MT1E, CAPN1, GTF2B, SLC6A4, NR2C2AP, SRRD, NRIP1, TMED2, LRRC26, GADD45A, SEPHS2, GCNT3, EEIG1, MLST8, SMTN, ASCL1, SNORD15B, RRAD, CDT1, MPLKIP,
TTL, YRDC, TM9SF3, FLOT2, KYNU, PTRH2, SCARNA13, XRN2, PDE4B, PLA2G4C, ANG, ZMIZ2, IL5RA, GDF15, FRMD8, CDK5, GPN1, AK6, TAP1, SGSH, TPRG1

Experiment: USF1 KD HUMAN GSE50588 CREEDSID GENE 2827 DOWN
